Genes Down-Regulated In HDACi 106 Changed Genes In Heart Of WT Mice GSE10745
Homo sapiens, Enrichr library HDSigDB Human 2021

Study: GSE10745
Set type: gene signatures collected for Huntington's disease research
Resource: https://www.hdinhd.org/

Genes (67):
CCN4, OLFML2B, LTBP2, STBD1, ENDOD1, KCNJ3, TPM2, COQ10B, ADAMTS19, MAP1B, TGFB1I1, LGALS3, FSTL1, GNG2, ZNF521, MFAP5, BGN, SULF1, MYL4, H2AC8, HTRA4, SMOC1, UBE2G1, C2, MYBPHL,
COL16A1, CAV1, TIMP1, GPX3, MYL7, PLS3, MLANA, TRIOBP, MCM5, PODN, ACTA2, ITGBL1, RGS7, ZFP91, RBP1, IL33, NUPR1, STARD10, IRGQ, DCT, DKK3, AEBP1, VIM, SLC1A4, SOCS2,
AP3S1, NUDT4, GUCY1A1, ANGPT1, GJA5, H2AC7, ZNF579, MRPS6, UHRF1, H2AC4, NPPA, IGFBP7, FGF12, WT1, CTSK, ADAMTS2, PER2
